# BRD-K40087974_2-chloro-N-{3-cyano-4-[(4-methoxyphenyl)sulfanyl]phenyl}benzenecarboxamide_VCAP_24.0_h_10.0_um

Organism: Homo sapiens
Source: Harmonizome dataset LINCS L1000 CMAP Signatures of Differentially Expressed Genes for Small Molecules
Set type: small molecule perturbation
Association: gene-small molecule associations by differential expression of gene following small molecule perturbation
Measurement: gene expression by L1000 assay

Increased expression (9):
- PLK1 (polo like kinase 1)
- CCNA2 (cyclin A2)
- ACLY (ATP citrate lyase)
- CCND1 (cyclin D1)
- CBR3 (carbonyl reductase 3)
- ATP1B3 (ATPase Na+/K+ transporting subunit beta 3)
- HOXC6 (homeobox C6)
- CYP1B1 (cytochrome P450 family 1 subfamily B member 1)
- SLC26A2 (solute carrier family 26 member 2)

Decreased expression (14):
- CORO1A (coronin 1A)
- DNMT3A (DNA methyltransferase 3 alpha)
- G0S2 (G0/G1 switch 2)
- IFI16 (interferon gamma inducible protein 16)
- LRRC17 (leucine rich repeat containing 17)
- PEG10 (paternally expressed 10)
- PTGS1 (prostaglandin-endoperoxide synthase 1)
- RFTN1 (raftlin, lipid raft linker 1)
- SDC1 (syndecan 1)
- SPRY1 (sprouty RTK signaling antagonist 1)
- TFAP2A (transcription factor AP-2 alpha)
- TFPI2 (tissue factor pathway inhibitor 2)
- WASHC5 (WASH complex subunit 5)
- XIST (X inactive specific transcript)
